# CPC005 MCF7 24H-periplocymarin-10.0

Organism: Homo sapiens
Source: Enrichr library LINCS L1000 Chem Pert
Set type: genes differentially expressed after treatment with a drug or compound
Resource: https://clue.io/

Up-regulated or higher (156):
AASS ACAN ACAP1 ACTG1 ADCYAP1 AKIRIN2-AS1 AKR1A1 ALAD ALDH3A2 AMDHD2 ANGPTL2 ANXA4 AOC4P APOO AQP1 ARHGAP28 ARID5B ASIC2 ATP10B ATP5F1D ATXN10 AURKA BAG4 BAHCC1 BAP1
BIN1 BRCC3 BRS3 BTD BUB1 C11orf71 C1QA CA14 CACNA1C CACNA1D CACNA1I CALU CAPN10 CASP10 CCDC59 CCDC6 CCL18 CCND2 CCT6A CD59 CD6 CDH15 CDH6 CDK17 CDKN2A
CDKN2D CETN1 CFH CHD8 CLCN7 CLDN7 COG5 COL6A1 CPLX2 CTBP1 CTDP1 CTRL CUL9 CWH43 CXCL13 CYP46A1 DCN DDX28 DNAAF2 DPM2 DR1 DSTN DYRK2 ECH1 EDEM3
EEF1E1 ELAC2 ELAVL1 EPS8L1 ERLIN1 ESR1 F8 FAAP100 FAM234B FBXW10B FGF6 FOXF1 FRY FUT3 FUT4 GABRA3 GABRB3 GALNT2 GGT5 GLUL GMCL1 GPC1 GPR107 GTSE1 GZMA
H2BC4 HAGH HBB HFE HIGD1B HIGD2A HIVEP3 HNF4G HNRNPA3 IQGAP1 ITCH JUN LDB3 LOC339290 MAPKAPK5 MPIG6B NABP1 NFE2L2 NUP93 NUSAP1 OGFRL1 PGRMC1 PKP3 PLPBP POLE2
PPARD PPIL2 PPP2R5B PPP2R5C PRCP PSIP1 PSMA2 PTGES PTMA PWP1 RAB3B RAD50 REG1CP RGL2 RUNX3 SBSPON SFI1 SFN SH3BP5 SLC30A3 STUM SUB1 TACR1 TAF1A TBC1D1
TRAM2 UBE2J1 UBQLN2 VWA7 ZNF16 ZNF443

Down-regulated or lower (86):
- AARS1 (alanyl-tRNA synthetase 1)
- ABHD6 (abhydrolase domain containing 6, acylglycerol lipase)
- ACTG1 (actin gamma 1)
- ACTL7A (actin like 7A)
- ADH5 (alcohol dehydrogenase 5 (class III), chi polypeptide)
- ADI1 (acireductone dioxygenase 1)
- AFM (afamin)
- AGER (advanced glycosylation end-product specific receptor)
- ALDH9A1 (aldehyde dehydrogenase 9 family member A1)
- ALDOA (aldolase, fructose-bisphosphate A)
- ALPK3 (alpha kinase 3)
- APRT (adenine phosphoribosyltransferase)
- ATF7IP (activating transcription factor 7 interacting protein)
- B3GNT4 (UDP-GlcNAc:betaGal beta-1,3-N-acetylglucosaminyltransferase 4)
- BCAP29 (B cell receptor associated protein 29)
- BCL2L11 (BCL2 like 11)
- BLMH (bleomycin hydrolase)
- BLVRA (biliverdin reductase A)
- BMAL1 (basic helix-loop-helix ARNT like 1)
- BMP7 (bone morphogenetic protein 7)
- BNIP3L (BCL2 interacting protein 3 like)
- BRD3OS (BRD3 opposite strand)
- CASP10 (caspase 10)
- CCN1 (cellular communication network factor 1)
- CCNB2 (cyclin B2)
- CDC14B (cell division cycle 14B)
- CENPC (centromere protein C)
- CEP135 (centrosomal protein 135)
- CLEC1B (C-type lectin domain family 1 member B)
- CLEC2B (C-type lectin domain family 2 member B)
- CLPP (caseinolytic mitochondrial matrix peptidase proteolytic subunit)
- COPB2 (coat protein complex I subunit beta 2)
- CPA4 (carboxypeptidase A4)
- CRY1 (cryptochrome circadian regulator 1)
- CRYBB1 (crystallin beta B1)
- CTSD (cathepsin D)
- CYP2E1 (cytochrome P450 family 2 subfamily E member 1)
- CYP2W1 (cytochrome P450 family 2 subfamily W member 1)
- DBF4B (DBF4B-CDC7 kinase regulatory subunit)
- DCAF6 (DDB1 and CUL4 associated factor 6)
- DDX47 (DEAD-box helicase 47)
- DIMT1 (DIM1 rRNA methyltransferase and ribosome maturation factor)
- DNAJB2 (DnaJ heat shock protein family (Hsp40) member B2)
- DOCK6 (dedicator of cytokinesis 6)
- DPH5 (diphthamide biosynthesis 5)
- EBNA1BP2 (EBNA1 binding protein 2)
- EFCAB14 (EF-hand calcium binding domain 14)
- EML3 (EMAP like 3)
- FAM135A (family with sequence similarity 135 member A)
- FAM53B (family with sequence similarity 53 member B)
- FAT2 (FAT atypical cadherin 2)
- FER (FER tyrosine kinase)
- FHL1 (four and a half LIM domains 1)
- FLJ11292
- FOXJ1 (forkhead box J1)
- FPR1 (formyl peptide receptor 1)
- GABPB1-IT1 (GABPB1 intronic transcript)
- GGA2 (golgi associated, gamma adaptin ear containing, ARF binding protein 2)
- GPR161 (G protein-coupled receptor 161)
- GRB14 (growth factor receptor bound protein 14)
- GRK1 (G protein-coupled receptor kinase 1)
- GZMK (granzyme K)
- H2BC8 (H2B clustered histone 8)
- HBQ1 (hemoglobin subunit theta 1)
- HFE (homeostatic iron regulator)
- HS3ST3A1 (heparan sulfate-glucosamine 3-sulfotransferase 3A1)
- HSPA1A (heat shock protein family A (Hsp70) member 1A)
- IFT122 (intraflagellar transport 122)
- IL6ST (interleukin 6 cytokine family signal transducer)
- IPO13 (importin 13)
- KCNQ4 (potassium voltage-gated channel subfamily Q member 4)
- LPGAT1 (lysophosphatidylglycerol acyltransferase 1)
- LRRC41 (leucine rich repeat containing 41)
- NHLRC2 (NHL repeat containing 2)
- NRAS (NRAS proto-oncogene, GTPase)
- NRIP1 (nuclear receptor interacting protein 1)
- RERGL (RERG like)
- SKIC8 (SKI8 subunit of superkiller complex)
- STXBP2 (syntaxin binding protein 2)
- TBX10 (T-box transcription factor 10)
- TIAM1 (TIAM Rac1 associated GEF 1)
- TPD52L2 (TPD52 like 2)
- TRAPPC6A (trafficking protein particle complex subunit 6A)
- TRIM2 (tripartite motif containing 2)
- UTP25 (UTP25 small subunit processome component)
- VIPAS39 (VPS33B interacting protein, apical-basolateral polarity regulator, spe-39 homolog)
